Organism: Homo sapiens
Source: Enrichr library LINCS L1000 Chem Pert
Set type: genes differentially expressed after treatment with a drug or compound
Resource: https://clue.io/

Up-regulated or higher (126):
AARS1, AASS, ABCA1, ACTG1, ADH5, AGXT, AKAP8L, ALDOB, AOX1, APOE, AQP1, ARHGAP12, ARHGAP33, AURKA, BNC2, BSPRY, BTN3A2, C11orf71, C6orf15, CA12, CALM3, CAPG, CAPN10, CCDC59, CCDC91,
CCL25, CCR9, CD7, CDHR1, CEP97, CHD4, CLEC16A, CLIP1, CMAS, DDX31, DERA, DICER1, DNAI2, DTNA, DVL1, ENDOU, ERLIN1, ETV2, FAM149B1, FAM234B, FBLN2, FKBP1A, FN1, FOXC2, GALR2,
GJB3, GOLGA2, HAVCR1, HNF4G, HSP90B1, HSPH1, HYMAI, IDS, IGF1R, IGHM, IL13RA1, INTS9, IPO7, ITGB3, ITGB5, ITGB6, JMJD7, JPT2, KCNK5, KCNMA1, KDM5B, KIF18B, KLHL21, KNL1, LAP3,
MAPRE3, MELK, MNAT1, NCR1, NR0B1, NR0B2, NR3C1, NREP, NRG1, NRP2, PCLAF, PHGDH, PKLR, POLR2I, PPP1R12B, PPP1R14B, PRCP, PSRC1, PTK2B, PTMA, PTPN21, QKI, REEP5, RENBP, RPA2,
SLC27A3, SLC35F2, SOX11, SYNGR3, SYNRG, TAF4, TBC1D1, TCP10L3, TFPI, TJAP1, TM4SF1, TMEM258, TNK2, VIPAS39, XK, ZNF586, ZNF783, ZNF787, ZNF79, ZNHIT2, ZNHIT3, ZNHIT6, ZSWIM1, ZWILCH, ZWINT,
ZXDC

Down-regulated or lower (58):
ADAM17, ADGRB3, AIMP2, ARF1, ASMT, ATF7IP, ATP9A, ATRAID, ATXN7L1, BAHCC1, BAHD1, BAMBI, BCAT1, BLOC1S1, BMP7, CAB39, CACYBP, CCNC, CD3E, CDC14B, CDC6, CDK10, CDK17, CEP170, CEP57,
CIITA, CLUL1, CNOT4, CTNNA1, CYP3A43, DAG1, DAXX, DLGAP1, ECEL1, EPRS1, FXYD6, FZD7, GATA4, GCAT, HESX1, HMBS, HSPA8, IL6ST, IPO13, KDSR, LDOC1, MTERF3, OXCT1, RRAGA, SESN1,
SLC25A16, SMARCA4, SRC, STAT5B, TNFRSF25, TNFRSF4, UBE3C, ZNF443

Set: CPC006 H1299 6H-bay 11-7821-10.0
